# CRCGN011_HEPG2_24H:K12

Organism: Homo sapiens
Source: Harmonizome dataset Carcinogenome Chemical Perturbation Carcinogenicity Signatures
Set type: small molecule perturbation
Association: gene-small molecule perturbation associations by differential expression of gene following small molecule perturbation
Measurement: gene expression by L1000 assay

vorinostat 0.63 um perturbation at 24 h in HEPG2 (Carcinogenome)

Increased expression (216):
PPARG, UBE2L6, FOXO4, ST3GAL5, CBR1, LSR, DNM1, PRKCD, BMP4, NMU, CDPF1, ABCC5, AMDHD2, NOTCH1, MYC, POLD4, MLLT11, RNF167, RPP38, MYLK, STXBP1, ALDOC, MVP, GNAI1, DUSP6,
ABHD6, PLS1, TGFBR2, EXOSC4, DYNLT3, GNAI2, INTS3, NUDT9, HSPA1A, FAT1, ZNF646, TIMP2, TCEA2, SLC27A3, CEBPZ, EDN1, GPR162, STUB1, CNPY4, BCKDK, PTK2, ICAM1, DFFA, GRINA, PLA2G15,
HSPB1, PIK3R2, HLA-DRA, RPS6KA1, CYTH3, BAMBI, KDR, LY6H, ADGRG1, HMOX1, AARS1, AOC3, KLHL9, ELAVL3, IER3, PTP4A3, CLDN5, CABP1, STK10, BBC3, SPATS2, NELL1, ZNG1A, VAT1, CALM3,
TRAPPC6A, AKAP12, SGCE, GSTZ1, PFKL, BNIP3L, IQCC, HIC1, SKIC2, TCF15, CDH5, SEMA3F, MCAM, TNFRSF21, DDB2, EGR1, LAMA5, H2BC12, DCBLD2, FABP4, HS2ST1, PECR, IGFALS, GDE1, SLC6A15,
TMEM121, KDELR1, IFI6, CAMK1D, KANK3, FABP2, DPF1, EPS8, TMEM259, PRR7, FABP3, PELO, ADGRL4, NCOA3, UCHL1, SERGEF, ARHGEF2, SCARB1, EMCN, PCSK1N, ORAI3, PTPRF, FFAR3, CRX, CARMIL1,
ZKSCAN4, ETV7, GFOD1, RAB6B, DOK4, NFKBIL1, ARFIP2, KLHDC3, ID2, RGS16, IGSF3, RPL18A, DNAJB1, ZNF205, SETD5, IGF1R, FOXJ3, IRF9, ADAP2, PTPN12, FXYD7, SNAP29, BCAM, GUCY1B1, DENND2D,
CCP110, RAB17, RIPK4, NPR1, EIF3CL, PPP4C, SLCO2A1, PROCR, CCL14, SFXN3, EML1, SLC16A10, P4HA2, DHRS7, EPN2, TNFSF12, PMS2, IGF1, THSD7A, DAG1, DOHH, MNX1, GDI1, SCGB1D1, ZNF14,
BEST1, AAMP, ZNF91, TMEM50A, ADGRD2, TAC1, FAM110D, HEY1, CLSTN3, APOLD1, LRP6, KLK1, FBXW7, HLA-E, FGF3, ZNF34, TLE6, CCDC71, CYTH1, INPP1, LGMN, APBB2, COPG1, TMEM184B, MOCS3,
MMRN2, TRIB1, PTMS, ENO2, MRPS18B, NPFFR1, MAPRE3, PLPPR2, TRABD, SPOCK1, PFKFB3, ANGPT2, PI4KA, TRPV6, EPAS1, DUX4

Decreased expression (197):
ADI1, TCTN1, PSMG1, TLCD3A, SUV39H1, TRIB3, CD320, CHEK1, UBE2C, PLK1, FBXL12, PCNA, TCERG1, RPS4Y1, LDHD, CCNA2, CASP7, RPIA, ISOC1, GLOD4, KEAP1, ACAA1, NUP85, CPSF4, SLC5A6,
CDC25B, MRPS2, STAP2, SOAT2, MAP7, DCK, SLC7A5, SACM1L, TMEM109, ZDHHC6, LRRC41, PLOD3, ATF5, FAIM, PLEKHJ1, CDK4, CNDP2, GDF15, HSD17B11, WASHC4, PHF2, NNT, PGM1, CDK1, CPNE3,
NFKBIA, MYBL2, MELK, GTPBP8, CASP3, TYK2, USP1, ITGAE, HADH, PCBD1, ZW10, AURKA, CENPE, TATDN2, SELL, MSRA, PROS1, DDX3Y, SMARCD2, MAP4K4, PCCB, CCNB2, PPP2R3C, POLE2, RPAP3,
KIF11, THOC1, TMEM97, KIF14, SLC35B1, WDR11, MRPS16, USP39, ZBTB35, C5, RABL6, DNAJC9, CEP55, SKA1, VCP, ECH1, POLR2I, RRAGA, DNA2, SIRT1, FANCG, CMPK1, POLR1A, SPAG7, MED24,
PRSS23, CDC6, BUB1B, POLDIP2, DDX52, MAD2L1, SLC35F2, ALG6, PSMD10, BIRC5, KIF23, ELAC2, CASC3, LAGE3, S100A7, KRT34, SHCBP1, KRT6B, KAT7, PSAT1, PARP1, ABCD3, G3BP1, KIF4A, CAAP1,
CDKN2AIP, PPIE, TPK1, CHAF1A, POLR3B, PPP4R1, ERCC6L, OIP5, SLC25A38, UNG, TTC38, CSTA, VPS4B, LRIG1, NDP, ICE2, BGLAP, CDC25A, SLC4A4, CENPA, WDHD1, RSAD1, DPP3, BDH1, KIT,
ACO1, RASSF1, RXYLT1, KIF15, TPM1, GINS2, ITPKC, MED17, ITGB1BP1, RELB, HOXB9, TSC1, DCTD, AXIN1, GALE, MLC1, BCL7B, ZBED1, LOC124907782, RTCA, SEH1L, MED23, PUF60, C2CD5, NUP88,
GALNT1, TTK, IVD, YKT6, SPAG5, UGT2B17, PHF10, HMGCS1, IMPA1, FOXM1, NAA15, CCNB1, ACYP2, GINS3, NCAPH, MARCHF5, CDCA8, SPAG1, SPDL1, NEIL3, HMGCR, LTF
